Perturbed factor: RBBP7 (DataSet_02_74)
Species: Homo sapiens
Database: KnockTF
Method: differential expression after knockdown or knockout of a transcription factor or cofactor; direction is not given

Most changed genes, in the source's order (500):
LOC643733, PCDH10, ELSPBP1, PAG1, BMP7, MUC17, LIN7A, ATP6V1G2, RPL31P11, ARNT2, COL2A1, B3GAT1, DPYSL5, IL13, BNC2, FAM180A, DNAJC5G, IGFBP3, CYP39A1, CYP4F2, KLHDC9, SIGLEC15, INSYN2B, FST, CHRNA3,
C16orf89, C4BPA, ULK2, CYP17A1, HLA-DRA, DNAH6, ZFP28, ACTL9, CHRFAM7A, FRY, MYOF, LMOD2, SULF1, CTRC, H4C12, ZNF423, CDH5, TFAP2C, DPP6, STK32A, NRN1, LY6G6F, AFP, TFEC, PSD3,
RASGRF1, WFIKKN2, NOS1, CACNG7, OSBPL1A, SLC12A3, MMP9, VWF, PTGFR, RORC, SGCB, FOLR2, RSPH10B2, PCSK1, XKR9, SCARNA16, SIDT1, PAX5, ABCA10, FAM170B, NRP1, KRT42P, SLC9A9, LOC339803, ASB2,
C8orf34, CCBE1, PCLO, MATN2, GABRA2, CDH16, HOXD3, MRO, SCNN1B, EBI3, NEDD9, APCDD1L, GPX5, PCDHA10, PACRG, IGFBP5, SEPTIN3, MMP10, ATP8B1, DCLK1, MAPK4, XKRX, SLC13A5, CD300C, EYS,
LY6G6D, CD300A, SLC9A7, TFF1, INPP4B, ZNF462, CADPS, STOX2, LOC100130950, HCK, NPR3, CSF2, PLA2G2A, CD200R1, GCNT1, RAET1K, MDFI, LGMN, WWTR1, LMO3, FERMT1, AQP8, F13A1, TNS3, EPS8,
SLC34A2, TTC16, DCLK2, GIMAP8, CCIN, NEURL1B, EBF2, CES1P1, PNMA2, COL16A1, C1orf210, LRRTM1, PRODH, KCNQ2, EPB41L4A, SCHIP1, SDK1, SGCG, TBX15, HMOX1, NAALADL2, FSTL4, PDGFRB, BARX1, TMEM132B,
FNDC7, ADAMTS12, ZNF827, NLRP10, HAVCR2, IRAG1, FER1L4, TMEM108, PRDM6, ESR1, AGR2, CCNA1, ARSI, PCDHAC2, SPRR3, VASH2, SRPX2, NID1, OLFML2B, MAF, PSG4, MIR17HG, NOD2, CLDN18, KLHL4,
FGF1, RGS4, EDAR, SLC22A8, GUCY1A1, PSG9, SLIT3, KRT77, DCAF8L1, ARHGEF10L, MED12L, MAGEA10, FAM3B, RNF112, OR6M1, APOA5, PRRX1, DUSP26, GRIK2, PAPSS2, NRCAM, PAWR, SPDYA, SLC6A12, KRT17,
AMBN, ME3, TYROBP, GNLY, TRIM31, SHD, IL12RB1, DENND2D, CD5L, ATP6V0A4, ARG1, C4BPB, NLGN4X, TAC4, GPC6, CNTN2, CCN5, KLHL31, CDK15, SOX7, MBP, SIGLEC5, FRMD4B, MUC12, KRTAP2-1,
TMEM176A, ARHGEF5, ABI3, AQP2, SPMIP6, MTUS2, NSG2, PODN, CX3CL1, SOAT2, GCNT3, CYP46A1, RET, EFNA5, PRR5L, IL7R, NPM2, PCOLCE2, GJC3, ITGA6, CPE, TSPAN11, STARD13, RAX, GLS2,
SLC47A1, HMGA2, ALOX15, GBX1, JCAD, ELFN2, MTNR1A, SCN4B, PXT1, CYP4F8, SLC35F1, MFAP3L, UGT1A8, MPZL2, CCDC68, EYA4, ARSD, FRZB, MATN4, KLHDC7A, C2orf78, ZNF781, WNT16, CREB3L3, CGA,
SLC15A3, GRM2, SLC1A3, SLC4A4, GADD45B, PTPRK, ALPI, H3C3, TMEM229B, EMBP1, TCL6, KLK9, RARRES2, PRSS22, TMEM119, NRXN1, S1PR4, CRYGN, PXDN, LPP, LGSN, OLAH, AFF2, FAM107A, GPR19,
MASP1, PRPS1L1, FMO3, LTC4S, CLU, GNAT2, GAS7, UPK1B, BMPER, HGFAC, SLC35F3, FBN3, BCL11A, TUBA3E, PRTG, ALOXE3, HAL, CRIP3, HTR2B, MEPE, FMN2, PPP1R9A, ESM1, PARM1, BTBD17,
TRIM40, HLA-DMB, ARHGEF4, PLPP1, KMO, FCRLA, UNC5B, BACE2, SPACA3, SLC6A4, NR5A2, FBN2, CHST6, SYCN, LRP2, SELPLG, NR1H4, GRAMD1B, DTX1, ARK2C, SCN1A, STEAP2, CXXC4, C9orf50, CYP26C1,
HRH1, COX7A1, IL1RN, ALB, BEST3, FBLN1, ERMN, TCEAL7, APOA4, FCGR2B, SYCP3, PLD4, CD74, CLEC4M, EREG, SLA, TUBA4B, GPIHBP1, SIGLEC6, MACROH2A2, MN1, SAMD5, DIRAS3, PKD1L2, CLSTN2,
LRRC2, STYXL2, CD44, CSH2, PRUNE2, PJVK, LINC03040, CDH1, CLDN2, MSH4, NECAB2, PTPRZ1, ABCG2, ARHGAP40, SMO, RGS8, TDRD9, RIMKLA, FOXD4L5, LAMC2, PRKN, CD48, GRAMD2A, HECW2, POU3F2,
TRAF1, SMC1B, SERPIND1, VSX1, AICDA, PRPH2, SEMA5A, TSPAN1, DPPA4, KCNS1, SYT6, IL2RA, SOX3, SLCO5A1, KCNJ9, SPATA18, SLC6A20, GRM5, VXN, CHRNA9, HSF5, CSRNP3, TRIML2, BHLHE22, HEPHL1,
HS3ST4, GABRD, PLA2G4E, KIAA1671, PDCD1LG2, TEDDM1, GIMAP1, CCDC80, PSTPIP1, LRRTM4, SLAMF7, HGD, CPZ, DUOXA1, TNFSF10, MMRN1, EPHA1, GSDMA, ZNF829, KRT73, NEFL, HEPACAM, LY96, FLJ21408, B3GNT6,
IRGC, GALR2, FMO1, ATP2C2, DIP2C, MX1, UPP1, GPX2, DCN, INSYN1, BPESC1, PRSS2, ZNF618, LOC100131347, ANO1, RNASE6, GPM6B, ITGB8, PAX4, HS3ST2, PPP1R1A, KAAG1, PCDH7, FADS6, MRGPRF,
PRSS55, ARMCX4, ATP8B4, TTC39C, MEGF11, SULT2A1, ELAVL4, HIGD1B, HSD17B3, RIN3, SIGLEC14, CYTIP, MCF2L, PCDHGB4, FGD3, OR9A4, CYP26B1, FAS, TNC, HNF4A, SLC22A2, CCN6, LRRN4, KDR, OPN1SW
